# ANKRD9

Organism: Homo sapiens
Source: CM4AI KOLF21J CRISPRi Gene Perturbation Atlas, Harmonizome

Up-regulated genes (200):
PLCB1, PCDH8, S100A16, VPS37A, FOXC2, CD160, STAR, GPR61, MIGA1, ERCC5, RNASE11, DEFB136, AHSG, ZNF277, DEFB135, PLEK2, HNF1A, ZNF675, C7, TMPRSS4, FBXO39, RASGRP2, DIRAS2, OR11G2, LRRC3C,
CYP4F22, CELA3A, PSCA, ERFL, STRBP, NOTCH2NLR, MAN1C1, SLC6A1, GIPC3, NPR3, CALCR, PRL, LYVE1, CAVIN1, C8orf48, SMARCA4, CFH, CIMAP1A, COL20A1, GFRA1, SH3GL3, FGF7, MTMR11, NFIL3, PFKFB3,
ANXA13, SLURP2, SOX18, BHLHA15, CLEC6A, RAB41, LY96, MYMK, LBX2, SLC18A1, BPIFB3, CIDEC, BTLA, ANXA2R, USP1, GARIN6, PLET1, COX4I2, SEPTIN9, GJB6, SLC22A24, TTC22, MAL, LRRC71, RBM20,
CDKN1A, AOC1, LYZ, DNAJB5, DMRTC1B, LRRC31, TERB1, SDR9C7, PGA3, SLC2A2, SKOR1, TMPRSS13, SCGB1A1, FAM151A, NXPH3, PERM1, OR2B6, USH2A, GRIA2, LRRC74A, SLITRK3, LOC124906892, EPX, ZNF213, SPACDR,
TUBA8, DDIT4, PMEPA1, SLCO2B1, RGS7, USB1, AGR2, SLC38A6, KLHL1, MYLK2, ZFP57, ELOVL7, ARHGAP12, EMX2, CALHM1, C2orf66, PPP1R12A, CALML6, HOXB1, LPAR5, CD300LG, GAREM1, FITM1, GLRA3, PABPC1L2B,
ACKR5, ABCA4, USP20, KCNN4, CCDC27, WDR87, CXorf49C, PRSS54, LOC124906010, SNX31, APOBEC3H, DRC5, DPP9, TNFRSF19, CX3CR1, PARP3, TTR, POU1F1, DEPP1, REN, INCA1, OR5P3, PNLDC1, APOC2, LY6G6D,
PTPN22, ZNF577, GUCA1C, KCND3, NFILZ, LST1, KCNF1, CFAP45, NPIPB8, SLC25A36, TNFSF15, CAGE1, STAB1, CARD6, FGF9, AVP, FPR2, TMEM143, CLEC14A, ZCCHC12, TSPAN32, SLC22A25, LRRC63, TAS2R19, TBC1D21,
GDF6, NT5C1B, OR6P1, SFTPB, SRMS, MC5R, SH3TC2, CRB1, NSUN2, CYP2W1, GUCY1A1, FGF16, KIAA2012, CRYBA1, XPNPEP2, VIT, PAX8, CCDC171, PCDHAC1, BBOF1, PPP1R3C, ISLR2, SLC37A2, LTK, SSTR5
